# NCOA3 KD MOUSE GSE50017 CREEDSID GENE 1712

Organism: Mus musculus
Source: Enrichr library TF Perturbations Followed by Expression
Set type: genes differentially expressed after knockdown, knockout, mutation or overexpression of the named gene
Resource: http://www.ncbi.nlm.nih.gov/geo/

Up-regulated or higher (233):
Acrv1, Adamts6, Adap2, Adgrg1, Agtr2, Ahnak, Ahnak2, Amot, Ankrd1, Anxa1, Ap3b2, Aplnr, Aqp11, Arhgdib, Armcx3, Atp10a, Atp5pb, Atp8b1, Atp8b3, Cachd1, Casp6, Cbr3, Ccdc136, Cckar, Cd47,
Cdhr1, Cgn, Chst15, Cldn1, Cldn4, Cnn1, Cox8c, Csrp1, Ctsc, Cxcl10, Cyp51, Cysltr1, Ddit4, Ddr1, Dhrs7, Dsp, Dtx3l, Dusp4, Dym, Egln3, Elmo1, Enpp2, Eomes, Erbb3, Fam13a,
Fetub, Fgf5, Fhl3, Flnc, Furin, Fzd2, Gbp2, Gbp3, Gbp7, Ggact, Gli3, Glrx, Gpm6a, Gpr6, Gpx2, Gpx6, Gstm3, Hipk3, Hivep2, Hmgcll1, Hs6st2, Hsd17b7, Hsd3b1, Hsdl2, Htr2b,
Ifit1, Ifnl3, Igf1r, Igsf9, Il10rb, Il17rd, Il1r2, Inhba, Iqgap1, Irf1, Irgm1, Irs4, Itgav, Jade3, Kcnh3, Kcnk1, Kif21a, Klhl4, Krt17, Krt19, Krt20, Krtap3-2, Lamb1, Lef1, Lefty1,
Lefty2, Lipa, Liph, Lox, Lrp2, Lrrc55, Lysmd3, Lzic, Mael, Mal2, Med12, Mir218-2, Mir412, Mir505, Mlkl, Mmp2, Mmp20, Mmp25, Mtmr11, Myadml2, Naaa, Nap1l2, Nek7, Neu4, Nlrc4, Nox4,
Nqo1, Nrk, Nxpe3, Ocln, Otx2, Pabpc4l, Palld, Parp12, Patj, Pcdhb1, Pde1b, Pdlim3, Pdlim5, Pdzd2, Pfkm, Pgbd1, Pglyrp3, Pim2, Pitx2, Pla2g4a, Pla2g7, Plaur, Pld2, Plekha2, Plet1,
Pnpla2, Podxl, Pou3f1, Ppp4r4, Prkcb, Prnd, Prss8, Psmb8, Psme2, Ptpn13, Pwwp2b, Pxdn, Pycr2, Rab15, Rab25, Rasef, Rasgef1b, Rasgrp3, Rassf3, Rhbdf1, Rhd, Ripk4, Rnase1, Zfp36, Sall2,
Sdc1, Sdc4, Sec23b, Selenop, Serinc5, Serpinb9, Sesn3, Sgpp1, Sh3rf2, Shroom2, Six1, Slc17a5, Slc18b1, Slc1a4, Slc26a2, Slc27a2, Slc40a1, Slc9a7, Smc2, Sorbs2, Sox11, Sox4, Stard13, Stk32a, Stx7,
Susd4, Sv2a, Sytl3, Tacstd2, Tapbp, Tead3, Tek, Tes, Thbs1, Thrb, Thsd7a, Thy1, Tmem43, Tmem54, Tmem63a, Tmem98, Tmprss11f, Tox3, Trim67, Triqk, Trpc1, Tspan5, Tspan7, Txnip, Ube2b,
Ucn2, Unc5b, Usp44, Vrtn, Vwa5a, Wls, Zfhx3

Down-regulated or lower (259):
Sgk2, Cobl, Brca2, Samd5, Aqp3, Abcg5, Etv4, Pcsk1n, Epha4, Bcat1, Fgf18, Wsb2, Erf, Edil3, Prss41, Scmh1, Hal, Sfrp1, Itgb7, Adgrg6, Klf4, Cdh12, Cyp7b1, Mfsd12, Lonrf2,
Cox20, Pcsk6, Gfod1, Insyn2b, Dzip3, Cplane2, Mir675, Porcn, Atp1b2, Rfng, Cdyl2, Bbs1, Smyd1, Saa4, Dpp4, Spata22, Rnf39, Ark2c, Fzd5, Abca1, Necab2, Tcl1, Mobp, Ly75, Got1l1,
Hes1, Rad9b, Galnt14, Ric8b, Zc3h12a, Mcc, Pax8, Glod5, Mylpf, Inhbb, Crtac1, Catip, Tnfsf13, Cyyr1, Rac3, Adgre5, Aard, Gli2, Vegfc, Ntn1, Ccnd2, Prkch, Clgn, Ptprz1, Ajap1,
Slc7a8, Med21, Mtcl3, Tmem106a, Klf1, Adipoq, Marveld1, Mok, Scgb3a1, Trps1, Cggbp1, Tmeff1, Tmem64, Slc27a5, Syndig1, Lifr, Bcl3, Sik1, Acad11, Ribc1, Dcaf12l1, Gnal, Kit, Zeb1, Gpr83,
Mmd, Nkain4, Mep1b, Septin1, Adamts14, Slc9b2, Ulk1, Sema5b, Nr0b1, Cnpy1, Ninl, Slc52a3, Ccdc171, Robo4, Tle5, Ncoa3, Pitpnc1, Eras, Tbx3, Tenm4, Esrrb, Cybb, Hck, Islr2, St8sia6,
Mc5r, Hipk4, Cenpm, Hhip, Dmgdh, Sat2, Snai3, Rsph4a, Ubxn11, Ccdc3, Bicral, Cavin4, Lrfn3, Map3k3, Vegfa, Hap1, Mical1, Pstpip2, Nr5a2, Sync, Pmp22, Mir20a, Itga9, Kdelr3, Nmnat2,
Zc3hav1, Cep57l1, Apcdd1, Actn3, Hspb8, Shisa7, Fgf17, Rfx4, Dnajc6, Prdm14, Tshr, Ddc, Tgfbi, Syce1, Ankrd45, Vstm2a, Gnat1, Krtdap, Jpt1, Catsperz, Ceacam1, Fancm, Mras, Ddr2, Mypn,
Necab1, Exog, Ak4, Adcy1, Fam81a, Mir380, Mgat4c, Gna14, Gfpt2, Abhd1, Pknox2, Padi2, Crygd, H19, Msc, H1f0, Tgfb2, Ncam1, Klf12, Tet2, Susd2, Ptch2, Spats1, Klf2, Prmt8,
Abtb3, Ing1, Clock, Chrna9, Lrrc2, Lix1, St8sia1, Jam2, Calcoco2, Fancd2, Slc6a1, Phf19, Stmn3, Smad6, Sh3gl2, Cd37, Spry4, Adap1, Gca, Bmp4, Gjb4, Parvb, Slc15a1, Accsl, Emp1,
Gsta3, Tubb3, Pepf, Sesn1, Gjb3, Pla2g4e, Lonrf1, Samd9l, Tamalin, Arhgef26, Spdyaos, Atp11a, Coro2b, Nuak1, Il5, Slc47a1, Igsf21, Meis2, Lrrc34, Adgrb1, Ganc, Parm1, Mgat4a, Ap3m1, Prkar2a,
Ttll6, Inpp5a, Slc25a20, Edn1, Tmod4, Oas2, Rxra, Gabbr1, Rab6b

Study: GSE50017
